Organism: Mus musculus
Source: Enrichr library RNAseq Automatic GEO Signatures Mouse
Set type: genes differentially expressed between conditions of a GEO RNA-seq study

Up-regulated or higher (250):
Igsf6, Mbd3l2, GM21897, Rps4x, Ptprr, Gm14399, Gm15515, Ly96, Gm12944, Angptl2, Adamts6, Optc, Rpl3-ps1, Mak16, Trbc2, Spn, Ano5, Eps15, Dll4, Gm17132, Myo15a, Rap1a, Rps19-ps6, Ier3, Gm13092,
GM11032, H4c14, Ipo7, Ces5a, Gm19194, D630023F18Rik, Gm14137, RP23-325D10.3, Eif3m, Mrps11, S1pr5, Gm27029, A130051J06Rik, Amy2a5, Tnfrsf12a, Nxpe2, Gm45234, Hsf5, Gm6478, Sbsn, Gm10705, Pcdhga9, Gm44245, Rpl39, Gm4322,
Sox7, Gm13988, Serpind1, Ddx21, Cxcr4, Gm15950, Dact2, Gm10146, Gm10780, Nedd9, Gm21451, Zfp488, Tpt1, Rnaset2b, 2210418O10Rik, Gm42927, Efcab8, Dync2h1, Sod1, Ermn, Enpp6, Gm10518, Epb41l4b, Zbtb21, Gm42957,
Kri1, Gm5869, Gm5884, Gm14416, Ca5a, Pde3b, Gpr18, BC048403, Gm12346, Gpr141b, Thsd7b, Adk, Erfe, Slc25a48, H2bc6, Timp3, Gm13378, Eri1, RP23-389K5.5, Art3, Eps8l3, Clec12a, Prnd, Pwp1, Gm43960,
Rlig1, Rps25, Lrrc15, Vps13b, Ly6g5b, Dqx1, Gm5537, Tmem17, H3c10, Ears2, Ephb2, Gm16044, Slc6a18, Cpne4, Gm17205, Rpl23, St18, Pkdrej, Gm7488, Etfrf1, Rps19-ps3, Adamts19, Mesd, Gm12245, Ndn,
Gm18190, Dars1, Xrcc5, Ola1, Lct, Angptl7, Ocstamp, Cad, Stag1, Gm6451, Tns1, Cacna2d4, Rpl17-ps5, RP23-146N20.3, Cmbl, Pyurf, Calhm2, Gm5590, Mccc2, Hk2, Agbl1, Eda2r, Gm44060, Sv2b, Hsd17b13,
Acaa1b, Kif7, Hmgn2, A830031A19Rik, mt-Nd3, Arpin, Mxi1, Amd-ps3, Mpped2, Rpl22, Ldhd, Smad1, Gm2956, Rpl9, Lrrc58, Eif3e, Coa4, Sucla2, Slc5a5, Llph, Gm13517, Casp4, AW146154, Oxr1, Gm14308,
Timm17a, Sh3gl3, Hdac1, Vsx1, Dydc2, Echdc1, 4930512M02Rik, Rin1, Scara3, Maml2, Mettl15, GM17571, Nutf2, Gm6198, Them6, Prdx3, Rps24, Foxo1, Synm, Gtpbp4, Gm6871, Chd7, Rpl17, I0C0044D17Rik, Rps27a-ps3,
Elp4, Ccdc122, Wdr46-ps, Med17, Pgcka1, Mrpl48-ps, Gng14, Aoc3, Cngb1, Slc9b1, Gm7785, Abca6, Gm6649, Trim68, Mmachc, Snapin, Aig1, Fbln7, Jrkl, Rec114, Gm10275, Gm20715, Eprs1, Zfp51, Krtap9-20,
Zbtb9, Gm3198, Gpr3, Gm13456, Smad5, Epb41l3, Ttc23, 5730480H06Rik, Ngrn, Nmnat3, Gm14537, Paqr5, Gm15500, Pecr, Gm42627, Hrc, Chrna1, Orm3, Gm20695, Commd8, Gm5819, Mrpl40, Gm14411, Dsp, Gm3362

Down-regulated or lower (250):
Tex54 Cmip Svbp Ctso Gm43064 GM43796 Fbxl19 Lman2l Ppef2 Nat8f1 Rgsl1 1700025G04Rik Atosb Gm5108 Tafa5 Gm21854 Chia1 Aldh1l1 Inha Gm29603 Gucy1b2 AC149090.1 Myo7a Hspb9 H3f5
Rph3a Anks3 Shd Gm14822 Gpr162 Gm26897 Slc18a1 Slc75a1 Snx32 Ryr3 Fbxo41 Ypel2 Tfip11 Tlcd3b Cux2 Speg Hes7 Scn1a Gm13199 Syn3 Hoxa7 Gm13002 Nlrp5-ps Gm2367 Npy
Gm10662 Pcdh10 Icmt Gria4 Gm15421 Shisa7 Slc6a1 Arl4d Lrfn1 Cbfa2t3 Homer2 Iho1 S100b Limk2 Hepacam2 RP23-220F20.2 Kcnc1 Gcg Gm5891 RP24-77E13.10 Ppox Htr1d Slc26a9 Cacng8 Gm15190
Prr19 Zcchc18 Fut2b Prdm1 Erdr1x Efcab9 Sncb Pafah1b3 Pcdhga5 Abr Art5 Zfp354b Fxyd6 Fbxo7 Gm4366 Nlgn2 Tigd4 Pygm Rtl8c Adamts7 Cyp26b1 Aup1 Rims1 Cpsf4l Gm5898
Fau H3c1 Gm18775 Vldlr Smim24 Slc45a4 7530428D23Rik Dscaml1 Gm11839 Slc25a43 RP23-253I14.4 Gipc2 Gm4875 Syvn1 Fndc9 Apbb2 Pop4 Ttc16 Lime1 Gm12715 Enpp5 Tmprss7 Gm17969 Pcsk1 Sap25
Gm15560 Ttll1 Pex26 Aspdh Tymp Gng3 Nova2 Zfp595 Pou3f1 Rnaset2a Ap1s1 Dema1 Cog2 Dusp8 Slc4a10 Spire2 Plekha6 Cited2 Grik3 Stac2 Nxph1 Sema6c Lrrc61 Saxo2 Pcdhgb7
Podn Arnt2 Rusc1 Zfp467 Ttc29 Slc28a3 Mast1 Trpc4 Gm6939 Actr1b Cabyr Fastk Ldb2 Osbpl6 Rgs11 Nfil3 H2-T7 Gm12993 Dnah10 Alg8 Gm28455 Fbxo24 Gm5111 Pgap2 Kcnj16
Dusp1 Gpr151 Sst Trpc2 Rho Arl5c Dlgap1 Gja5 Mblac2 Garin5a Ccdc142 Pcdhac2 Alg9 Adam11 Ern2 Dgkh Pdzk1 Gm15784 BC002163 Kdm8 Gm17907 Rnf227 Ppihl Stk32a Garin1a
Sstr1 Ubl5 Lhfpl3 Smco1 Gm18359 Ubqln2 Tbc1d30 Nkx2-3 Lmtk3 Thsd4 Fam98c Kifc2 Vmn1r32 Celf3 Eme2 Lipg Prn Cox4i2 Prkn Zfp592 Gm20547 Gm1980 Chst12 Fam135b Crhr1
Gm20518 Gm14288 Synpo2l Mrpl48 H2-T23 H2-M10.2 Pik3r1 Sertad4 Gsto2 Ttc7 Tdrd6 Gm11578 Lrrc43 Pcdh8 Dnajb5 Caly Btd Cldn15 Gm4459 Iqsec3 Lbh Clstn3 Celf4 Syt16 Zpbp

Gene set: Smad1Wt Fl Smad5Wt Nestin GSE153751 1
Study: GSE153751
